Organism: Homo sapiens
Source: Enrichr library Drug Perturbations from GEO 2014 (part 2 of 2)
Set type: genes differentially expressed after treatment with a drug or compound
Resource: http://www.ncbi.nlm.nih.gov/geo/

Up-regulated or higher, continued:
CTNS, BRD3, AA137038, RAB1A, CYP39A1, AU145807, ZFP69B, SRSF7, 230742_AT, THSD7A, SCO1, HSPH1, PLEKHA8, AK097934, ZBTB7A, AW002390, C4BPA, RRP36, ALOX12B, ZMYND19, BC026304, MRM1, KIF2C, N4BP2, NDUFS1,
POU2F1, GLDN, RASA1, LRR1, ACTA1, ICAM4, THAP4, ABCF1, EPR1, ENTPD2, PRKACA, PPFIA3, TNIK, KIAA2013, EXOSC5, BTBD1, 239752_AT, ILF3, TRAK1, 1556007_S_AT, CARM1, PHB2, CSTB, SNAI3-AS1, KCNT2,
FAM149A, AA705029, ST6GAL1, REXO2, PRIM1, FGFBP3, BMPR2, JRK, APEX1, TMEM143, AL109671, OAF, AK025180, CCDC167, HIPK3, H2BC13, CCDC137, NME4, HEXIM1, BC015447, TAF1A, LINC00674, BG403162, POLR3K, HADH,
GPATCH3, DDX10, UBE3B, ZFAS1, UCK2, ASB13, H2BC17, ZBTB24, ZNF138, STRBP, ATG101, MRPL4, LOC100507564, MRPL39, LYN, NDC1, ING2, POLR2F, FTH1, KLHL34, DDX21, BC043512, SETD5, SLCO1B3, DHX37,
POMZP3, AA608834, CLUH, AI033967, AI798924, NEIL3, RUFY1, LOC100507455, H2BC12L, KRT10, CLEC4A, MKS1, 230350_AT, POLB, KRR1, KDM4D, DDX24, PNPLA4, SPPL2A, NOM1, PNPT1, GSTO2, QRICH1, TXNL4A, DDX54,
AI989571, SERBP1, AK025271, DCTD, 243751_AT, ASB8, ERBB3, NF1, ZFP41, PSMG1, SNRNP40, PRR3, EFNA5, PRELID1, LYSMD2, FAM199X, THAP7, DLEU2, TENT5B, UGGT1, USP36, GOLGA3, HYOU1, D2HGDH, PACSIN3,
TPSD1, DNAAF2, MYSM1, TMEM138, GTF2F2, CIAO3, ZFHX3, DBT, ETNK1, GABRG1, BC037197, BACH1, ZNF718, URB2, CHD6, AW292905, MGC2752, C2orf76, PWRN2, BF223653, WWC2, YY1, BTG1, ZNF277, SLC35A4,
RPL22L1, BLOC1S1, BC017275, AI018256, CCDC122, HACD1, NEMF, BBOX1, KAT5, LOC728613, CDS2, DNAJB9, CLEC2D, DPAGT1, AW979272, MYG1, BMS1P2, RAI1, UBE2F, HYAL3, TMEM11, STT3A, AI056293, TMEM33, ISM1,
RTKN, N4BP2L2, CAPZB, BC032716, SRP72, PLEKHB2, NOPCHAP1, AU144324, GSTA1, NSMCE4A, TTC28, GAS2, WDR83OS, PRSS23, H2AC4, NOP16, ATP11A, RPL37A, TXNRD3, AI174988, SLC33A1, PARD3B, DNAH14, BRF1, TEX9,
TRIP13, SMIM7, MIB2, GPT2, MSH3, MRPL1, RALA, GTF2A1, TIMM13, CEBPA, PKMYT1, GTF3A, ICE2, AW665321, 240921_AT, CPTP, ZFP37, ZBTB38, SMAD1, TIAL1, H4C4, DNAJC5, HPGD, ZSCAN20, NRTN,
PCNA, PLPP5, FANCE, RAF1, FZD2, XBP1, TMEM161B-DT, METTL22, NKRF, NPRL2, BC016627, RTP3, BF941414, SRRM1, LRRC45, AI703164, AA875908, SKA1, IGSF1, BLTP3A, PHF24, CDK16, POC1B, KLHL17, CEP290,
MRI1, MRPL58, TMEM147, PARVA, ZNF250, C22orf46P, NDE1, TAF4, CD2, NBEA, BEND3, CCM2, 241906_AT, GNAT2, C4BPB, LOC100130705, RPL31, LOC100505759, RPL36, AW193603, NASP, TSHZ1, RPL10A, OSMR, AK074226,
PCSK6, THYN1, ZNF576, FAAP100, SEC62, DPY19L2P3, AU144915, DNAJB11, MRPS10, MR1, POFUT4, BF592957, TOM1, IFT22, PCDH20, PBRM1, LOC100506935, AI683805, OAZ3, BUD31, 241387_AT, APOO, BRAP, 220715_AT, AW615274,
HDAC8, 237817_AT, AKAP8L, SGSH, ABI2, RDH10, NAP1L3, CYBC1, PANX3, PUS1, TLN2, JADE2, PUF60, PAIP1, PSMA3, H2BC7, RMDN1, SEPHS1, NUDCD2, BRD1, ZNF696, CEBPB, MRM3, N33264, MFHAS1,
UBA2, TCF19, CCNE1, PIP4K2A, HINT3, 1556318_S_AT, R06363, TPR, DIDO1, CSKMT, ACSM2B, SH3RF2, FASTKD2, POLR3B, PPP4R3A, STAG2, C19orf53, SMARCE1, PMVK, LMBR1, PBX3, PDCD2L, WDHD1, PPP6R3, DDX49,
LEPR, LOC100134445, M1AP, DCAF10, LOC100506033, NCOA2, AFG3L1P, PNPLA3, UQCC3, LTV1, GTF3C6, GYG1, LRRC37B, T57946, GPAM, ARID2, NPSR1-AS1, MLLT6, NOC2L, B3GALT6, REV3L, HNRNPF, BCAR1, BF507344, AF086010,
LRP1B, GMPPB, CMIP, CDK8, CCNC, BC043172, ZMYM4, TCF4, FIGN, RBMX2, DDX6, AL042699, TLNRD1, CHD7, H17981, BC033345, USP39, AL049987, SGO2, EIF4A1, AI308174, BC017896, TTBK2, SMCO4, COPS8,
PIK3R3, HPS4, BF512846, CEP41, AI819940, SHC1P1, GGCX, PRKDC, POPDC3, MCFD2, DYNC1LI1, LOC100506797, SLC6A9, TOP2A, UHRF1, THOC1, 241721_AT, DENND1B, AP5B1, PMF1, MROH8, SCLT1, OGFOD3, EPO, WASH3P,
TCF15, CHRM3, DIMT1, AK022094, FANCA, DDX47, IL4, SDHA, HDAC2, CYB5R2, ARAP1, TPRKB, DNLZ, RYK, RPS10P7, CWC27, MRPS7, GPBP1L1, R92925, GTF3C4, EPHB4, CEP192, FTSJ1, FGFR1, FBXL3,
TSPEAR-AS1, ATP6V1C1, MED13L, TBC1D16, AF336874, TSPAN12, CPSF3, ZBED4, GDF11, CELSR2, CEP76, MRPL23, DDX18, FLJ45445, ARPP21, NDST1, KDM6A, LOC400099, DPYD, PKN2, MED25, MRPL12, DIPK1B, MXD3, ZNG1F,
DGKZ, CCDC12, TM9SF1, PEX12, PRPF8, SPN, POMT2, GARNL3, PPA2, AUNIP, ATP5PF, GRPEL2, CSNK1G2, ELOVL5, KIAA0232, PAQR4, INTS2, SMG1, CDK9, ALX1, SCFD2, ZNF3, AK025503, PHF20, FAM174A,
LRRC41, 217548_AT, CNOT9, FAM20C, TMEM129, NBPF11, KPNB1, BBS4, BC029435, AL162037, 235848_X_AT, SRSF2, KIF14, 241410_AT, EMSY, MPV17L2, CA12, RSBN1L, TARS1, CEP43, EPB41L4B, MIIP, BCR, PKD2L1, UFM1,
RRM2, RSRC1, RFFL, MKRN1, CHFR, DHX9, RLIG1, WIF1, FUOM, ST6GALNAC4, BC041991, NUDC, AI684643, ELOVL6, ITPK1, ACO2, CDCA4, TOE1, COPS3, NEURL4, C6orf62, NAGK, VWA1, ATL3, TRAPPC10,
CTPS1, SALL1, STRN3, FBRSL1, NAXD, FUS, REX1BD, SP4, PRMT2IP, SMIM8, RNASEH1, FHAD1, AF319957, DEAF1, KNL1, BCAN, STK32C, ADCK5, LPIN1, GSE1, BF221850, SCYL1, PANK2, PDCD7, FDFT1,
CSNK1A1, DYNLRB2, SLC66A2, CDC42SE2, BF508641, HACD3, JMJD6, BE295812, 242403_AT, TBC1D19, RPS16, TIGD5, TAF2, FAM86C1P, RAB34, GFM1, KCTD20, ZNF254, TSHZ2, H2BC6, CDC42BPB, 222352_AT, MAD1L1, NOP56, EPC1,
239393_AT, NAGPA, EFHD2, CALHM6, TBC1D2B, TMEM167A, KSR2, KLF17P1, MBD3, CEP57, ACOX2, ZIC1, ZNF273, SIRT5, R46483, AK024629, BF513233, TROAP, TMEM207, UVSSA, POLR3H, NCAPH, AW972359, UBE3A, AA502384,
RAD54L, HSD17B6, TFAM, T77543, AGPAT2, DPYSL2, AV753357, SKA3, ZNF302, AK001083, SPTLC2, UBE3C, FETUB, SDHAP1, PITPNM2, TTLL7, RITA1, LRRC20, PLAG1, KRIT1, SFT2D2, NUSAP1, VANGL1, TFDP1, RBM3,
LIN54, IDH1, BM144812, G3BP1, BC038578, SLC16A7, LOC100131262, SSR1, SEC61G, TIMM22, LOC100506251, CDC16, EWSR1, EHBP1L1, RBM43, TCERG1, MYH10, LRIG3, RBSN, TMED7-TICAM2, HNRNPD, LOC100130417, LOC149703, RANBP6, TIMM23,
AAAS, FAM66D, RAPH1, NDUFAB1, CERK, NPRL3, ARL6IP4, AGXT, EFHD1, NAA11, STK25, RNF111, KMT5A, STN1, HIC2, BF438106, AF064804, 231199_AT, BOLA1, INHBA, MARCHF7, DRD4, SLC25A40, TUBB, HNRNPAB,
MGAT4A, TENT4B, 239134_AT, KLHL29, MRPL57, MIOS, HOXA7, TUBG1, TBL1X, FOXN4, BBOF1, RASSF3, ZDHHC1, AF339813, HSPA1A, EIF5B, CDKN2C, GART, SPCS3, DENND2A, BROX, FAM193A, BF591259, AI631210, AIM2,
ERI2, W58344, MAN1C1, TPGS2, CPOX, NUDT16L1, ADGRL2, AEBP2, BE501559, AW243154, KISS1, BRD3OS, MTFR2, TSLIG3B, POGZ, AI088707, LSM5, 242374_AT, IGF2BP1, HIPK2, ZRANB1, LRRFIP2, YIPF5, AA938184, TTC38,
MRRF, CCNT2, MUM1, ASAP3, HFM1, WDSUB1, PLPPR1, CCDC69, BF516341, DNAJC9, SGTA, TXNDC9, AGA, TMEM243, TADA2A, POLD2, GPHN, CPT2, 238344_AT, BZW2, DNTTIP1, ACOX3, MKI67, MTHFS, NOP2,
MAD2L1, HNRNPC, LMO4, AL357212, POM121C, METRN, AI469960, CAND1, BE710530, C9orf43, SLC5A3, SUGCT, SEC13, ESS2, KMT2D, KCNK5, DPP9, MTHFD1L, BG928538, LOC440983, TM9SF3, CYP2C8, XCL2, SART3, C8orf44,
SOS1, OSGEPL1, 237334_AT, MT-CO3, EXO5, ABCC5, LOC100506922, CAMK2N2, GGCT, CEP83, CDC25A, MSANTD2, IKZF4, TDRD3, MTHFD2, CDC25C, FOXN2, AW242723, TFB1M, AA150455, HNRNPDL, BC038589, KCTD5, MED21, TFPT,
RPF1, MACF1, CMSS1, XPOT, TCF12, SMARCAD1, INTS11, AW467516, ELP6, 227615_AT, SNU13, RANBP1, AI692624, SNAPC4, RCCD1, ANAPC13, ZNF567, AW140122, PRKCZ, HELLS, INPP5E, KRTAP19-1, ST20-AS1, REPS1, LINC00339,
BFSP2-AS1, BC016684, TTLL11, LVRN, CNOT3, GPR19, AW173166, TOMM6, ALDH6A1, CD320, SPPL2B, BG545582, MCM5, TSPAN5, PPAN, RAD23B, TSEN2, RAB2A, UFL1, NUF2, PPM1H, TECPR1, 229549_AT, AA004300, AI088361,
SCARA3, AHNAK, CRLS1, CNTRL, CDH19, 236201_AT, USF3, PDE7A, 242261_AT, SUMO1, MAP4K4, PTPRF, FBXO42, CEP120, MIR99AHG, AGFG2, TMEM209, CDK5RAP2, AW779917, ANTXR1, ARIH2, NUDT1, MAGEF1, FAM89B, TAMM41,
ARMCX5, ZBTB42, PUM3, NR2F1, AI806586, HIRIP3, HMGB2, ELAVL1, ATP6V1E2, RIBC2, SSR2, FAM3B, NUDT6, DGUOK, CDH11, TAF6L, RPGR, CLK2, XRCC6, SUGT1, SDR39U1, HYPK, AGBL5, TRPM7, PTGR1,
PCYT2, SELENOF, ADAMTSL1, ZNF565, HOMER1, UTP18, STS, BE897518, GRID1, SLC38A1, LRMDA, IL20RB, CFAP418, BMP8A, LOC100132167, SHMT2, BE858259, EMC6, MVK, SLC67A1, MRPL20, EIF1, ATP8B1, MYO5C, SWSAP1,
NUMA1, ABHD12, MTRFR, SBNO1, ASPM, BLOC1S6, MBNL3, HS3ST3B1, LOC100508426, DYNLL2, T79746, WDR5, TRMT13, LSM2, AA811657, FBXO16, RUSC1-AS1, SOX7, TPX2, BAIAP2L1, PCF11, H6PD, FSAF1, H2AC17, USP9X,
CUX1, TBC1D30, JAZF1, COG5, ARMC8, PRTG, AK093193, DNASE1L1, RBM15, LNP1, HLA-DRB4, NT5DC2, NUBP2, SKI, TCTN2, AK092824, GTPBP6, TXN2, MCM10, AU156167, ST3GAL6, ADAMTS13, CRISPLD1, COMMD1, NTAQ1,
AI760366, MYB, NINJ1, MACROD2, C2orf72, RNMT, LOX, MRPS27, DUXAP10, MAN1A2, UBXN2A, AL534992, SUN2, ZNF101, TANGO2, MPHOSPH10, RIPK1, BAG2, RABGAP1L, CREB3L4, AA761055, BE048655, AI022132, CCDC88A, AA621980,
MTA1, CGGBP1, ALMS1, MFSD11, E2F7, ACTR6, HSPA13, RER1, CCDC59, SLC18A2, SYNM, MND1, TUBA3D, SETD7, UTP3, ADGRA3, U2AF2, CTBP1, CERS4, FAAP20, CMC1, RHNO1, MAPKAP1, 242645_AT, ESD,
KPNA2, W04694, HDHD5, KLF15, SARS1, CHMP4A, AA398756, HMGXB4, LINC00929, LUC7L2, HK2, LMBRD2, CCZ1B, FBXO15, ASXL1, MIPEP, SAP30BP, DENND5B, BE672659, SPARCL1, MIR924HG, CTSC, SLC22A23, AW450929, WAC,
AL050124, API5, MLXIP, SCLY, 216585_AT, RMI1, RAB27A, TRAF3, DGKQ, 1555204_AT, PAICS, SPG7, C8orf76, HSDL2, ANKS1A, ITSN1, RNPEPL1, MSRA, PDSS2, BE875072, BF433103, RRN3P2, POLA1, ZNF219, AU157106,
SMIM1, LINC01816, DBH-AS1, IGHV1-69, ZNF395, PHB1, LSM11, PUS7, N79601, HTRA2, NSMAF, FOCAD, ZNF7, ZFP64, ZHX1, WNT3, CALU, TM9SF2, MPHOSPH6, TMX4, PDE4D, RSAD2, PBLD, VEGFB, ST20,
SOWAHA, AI057226, 242646_AT, HNRNPA3P1, SAMD13, RINT1, CDC50B, FAM20A, AP2A2, BF207870, NPM1, AV704610, RUNX1T1, XRCC4, NR2C2, PPP2R3B, PHF23, SMC3, BET1L, OBI1, FDPS, ZEB1, SSBP3, PPP1R3D, KTN1,
AA766301, DYNLT2B, KDELR3, DIS3L, SPNS1, TAFAZZIN, DNTTIP2, GNB1, YY1AP1, CORO7, ADD1, ELAVL2, REV1, ATP6V0C, TMEM250, UMPS, UBAP2L, NECAB3, RNF146, FIBIN, EZH2, 227432_S_AT, ATN1, SPC25, AI668706,
BC035392, ADRM1, INSIG1, PMM2, SOX2, BCKDHA, TMCC3, CRAMP1, CRIPAK, PRPF19, UGT1A1, SEL1L, CDC6, PFKL, CAMTA1, PARP3, CIBAR1, H1-5, NR1H4, HNRNPU, INTS6, E2F5, DUSP9, CEP295, TMEM53,
RHEB, RPTOR, CMC2, FANCB, 242813_AT, PHF10, DAZAP1, PHIP, MNS1, FAHD2A, ZNF592, UBOX5, MALT1, ADAMTS1, VAV2, LOC93622, GTF3C5, LRRC59, AI810826, ELK4, MLLT1, PCBD1, SLC2A2, DMPK, PPP5C,
CBR4, ATMIN, SCFD1, FBXW4, MMACHC, IPO5, VRK3, COPS9, GEMIN4, AI741597, STYX, ZC3H18, ZNF81, ARGLU1, 243545_AT, NPHP4, MAP10, PANX2, PTENP1, NRG3, AL833423, CYP2C18, CDCA7, LOC100506848, TRUB2,
CNBP, IRAK4, RBM25, TOLLIP, TGS1, ITPR2, BE467383, SRPX2, DCAF17, MARS1, C4orf46, ATXN10, BC032911, AURKB, MLXIPL, AK022015, TAS1R2, GUCY1A1, NAP1L4, SNRPD1, SRSF4, RUBCNL, SLC6A11, CNTNAP4, ONECUT1,
MPG, RANBP2, RPA3, PRXL2A, TMEM200C, NLE1, ADNP2, IMMP2L, RNF138, SLC38A12, LCP2, MANEA, RUVBL2, SENP6, CDK10, PIK3R1, ADAMTS3, PWP1, QSER1, CARS1, PPP1R1C, CERS6, AI082004, NUDT18, MSI2,
ZNF292, XPO4, AI633559, ZNF248, CYB5A, AA921841, ZCCHC14, CDKAL1, DENND10, ZWINT, IGFLR1, LOC100129034, AI915827, AI673025, 217400_AT, RUNX1, RNH1, SUFU, ETV5, NELFCD, LTAP1, HNRNPL, DFFA, NELFA, AK023440,
KLF12, AI417657, H2AZ1, SKP2, SGCE, FXR1, CAMSAP1, PEPD, PXMP4, LTK, NAA16, SPTLC3, TAF1, TRMT1, EVA1A, STAP1, BNIP2, INF2, AL832759, BRCC3, TIMM9, ATP6AP1L, LIPJ, TRAF7, SYN2,
TMEM200A, HIRA, FLJ32255, H3C1, PGAP1, SLC16A3, AF119880, KMT2E, PLOD3, LOC100506798, 217364_X_AT, RXRA, AI733395, HPF1, LRIF1, CABLES2, AW977986, GINS3, GNRHR, HASPIN, ZBTB44, MUC20, RBM17, TMEM218, TARS2,
CNPY3, AA280904, LDHA, SRRM2, ARFRP1, LOC100288099, SS18L2, KLRG1, GUSBP3, ARF1, 213561_AT, 206962_X_AT, AW139171, ANK3, GRASLND, SAMD1, UGT1A3, CKB, GNB1L, AK024950, COG8, C20orf203, PRKAR1A, S69873, DTYMK,
ERICH1, SLC22A15, DNAJC21, CENPU, 214116_AT, AA960963, ITGAE, ASS1, XIST, PI4KA, BOK, SMARCA4, ZFHX4-AS1, H3C3, KNOP1, IFT140, SUPT3H, CEBPG, MGAT4B, ERBIN, BF445387, ST18, BC017988, SNORC, MDFIC,
H2AC19, IFT56, NMRK1, NCAPD3, NFATC2IP, PGCKA1, LOC100272216, AL137331, APBB3, PLCB1, EIF1AX, BF224218, TSR1, TMED9, DCLRE1A, 242024_AT, RASSF7, CCT5, 241885_AT, CSTA, TMEM268, ENSA, CNOT4, 241443_AT, NFATC3,
SPOP, AA423893, TOP1MT, SBSPON, AL833227, LOC100505746, MT-ND6, BCCIP, BF515913, SART1, AL390157, LOC100508591, SNRNP200, BPTF, ANAPC15, MCC, AI057305, RWDD1, AW974481, MSL1, BIN3, PFKFB3, AI001880, TMEM72, PPID,
AA680403, SAC3D1, UTP25, NDUFAF2, CENPE, HAGH, ZNF598, CDC42BPA, NDUFB10, TICRR, TMED5, SLC20A1, ZNF622, CHMP6, MCUB, ERGIC1, C18orf54, GABRR1, AW615179, RNF26, AA833902, TM4SF4, UBR5, YEATS4, GGA1,
AV764378, PSMG3, NRGN, PPM1A, MAN2C1, MGAT4C, TAF1D, GLIS2, BF508288, COMMD10, PLEKHS1, FNDC3A, PCSK9, NTMT1, SRD5A1, FAM120A, NUCKS1, ZNF678, SLC39A10, SEPSECS, C10orf90, SLC44A1, PDIA4, EPM2A, LZTFL1,
STK33, PPP1R37, MDM2, DNMT3B, PRPF40A, PTTG1, WDR90, PEG10, ZBTB43, HOXA10, NAA60, SNRNP48, CELSR1, LOC100287590, UBE2G2, ZCCHC9, ZNF280D, PHF2, ALCAM, CLYBL, 242772_X_AT, RPL17, IL6R, LURAP1L, SND1,
POLE, DHRS13, H2BC12, SETD2, OOEP, LOC642852, HSPA14, PCYT1A, AKAP17A, MGLL, AI190292, TMEM151A, ARL1, BF108881, BE147896, UGT2B28, CDC123, SLC39A3, UQCC4, ST14, FBXO31, RAB11FIP3, CFAP410, SNX8, ITPRIPL1,
EIF4G3, NRK, FAM168B, RPS6KA3, AK023294, LOC100505666, X75940, NUDT5, UGT1A6, WDR7, OVOS2P, SLC1A5, ATP5F1E, DCAF8, BF436080, PAXX, NAA38, MPRIP, ZFP91, GET4, 238836_AT, ASB3, UBIAD1, AL832530, ADAP2,
CAMSAP2, DCTN1, BE670797, MAPK1, LONP2, 242369_X_AT, SMYD5, G2E3, SLC26A1, WRAP73, CASP8AP2, ITPKA, EIF3F, TRAP1, DDI2, FLJ37035, HAND2-AS1, PNN, BRAT1, FNBP1, IVD, GADD45GIP1, C2CD2, KIAA1217, TECR,
BTRC, BG403361, PDK3, PRIMPOL, FLVCR1, AI540253, RAB11FIP2, CCNB2, AU144781, PSMF1, BG036618, CHID1, WWOX, TBCK, CPSF1, TMEM175, APOL6, ZC3H3, TGFB2, IER3IP1, H2BC9, AW300004, EIF3K, FARS2, EPS15L1,
MAEA, MINAR1, SPRN, KNG1, AW292996, NME7, AK021807, CYP3A4, COX18, CROCCP2, FYRD1, AA082707, AL832086, AV688087, AKAP7, HNRNPM, RAB9B, DICER1, UBE2J1, WNT5A, LOC100294337, ASF1A, NOTCH2NLA, ZFP42, EIF4E2,
TAT, KIAA1656, NAPRT, SVIP, ARSK, 217653_X_AT, EXOSC7, H4C11, NRDE2, DYRK1A, MDH2, PTRH2, HTT, AA768884, RFX7, MED6, GTPBP3, AHI1, CTU2, TTC7B, MYL5, COL1A2, RARS2, DBNL, AI743557,
DLGAP5, AF334792, THEM4, CBFA2T2, PREB, DOK6, BF062193, KIF21A, SRSF6, AMIGO2, SFSWAP, MAD2L2, PANK1, MCM2, ADGRF5, ANKRD23, SKIC8, 238913_AT, NAPEPLD, SLC27A2, EIF4E, MRPL34, AW974077, ZNF35, HSPA4,
YWHAE, CHD9, NOP14, GNG4, GNAI1, AF085937, PDGFRL, NTHL1, KLHL7, NQO2, KIF16B, BQ184262, TRIM16L, AA648506, DUSP12, SNRPA, AI371550, FBXO36, FKBP1A, MS4A5, TTF1, BCL7A, TONSL, HAUS8, USP14,
GDI2, CHL1, 244197_X_AT, 237878_AT, TPCN2, PSMD1, CRACD, DKC1, NCAPG2, ANAPC10, MMP13, RHEX, PDAP1, C18ORF21, 243593_S_AT, TEAD4, PPP1R12A, TOMM40, MGMT, 229907_AT, FEN1, TGOLN2, RAD1, 242218_AT, TSEN34,
TMEM259, DCAF6, KPNA1, GTPBP4, DNASE2, SH3PXD2A, XRCC5, STIP1, FANCC, LRBA, CPSF6, RNF187, FBXW2, TSPAN8, RAB5C, TOPBP1, ERCC8, DNAJC8, ANAPC2, GPR12, FAM114A1, PCBP1-AS1, DDX51, ASAP1, CHD4,
PEX10, LAMTOR2, DCDC2, MLIP, IQCH-AS1, BC032767, GABRG2, NCAM2, FBLN7, SLC41A3, 243519_AT, MOSMO, KYAT3, ALKBH5, RRM1, GOLGA4, TP53RK, AW512988, TMT1A, EFCAB11, FOXM1, H2AC14, AA933081, UAP1, SLX4,
IKBIP, THOC5, ZGRF1, CYP2E1, BEND4, JPT2, AF086143, PEX13, PARPBP, OMA1, CHMP4B, S1PR1, CX3CL1, LRRC14, MRPS21, PECAM1, SULT2A1, PCIF1, H2BC8, STC2, ANKHD1, ACACA, N54783, RPL15, H2AC8,
RPS25, IRAK1BP1, FKBP7, UBE2M, DHODH, NFYC, BE348291, R3HDM2, AGTPBP1, KHSRP, RAD54B, AL049387, AI591038, ALDH18A1, DVL1, ATP2B2, DIAPH2, ZNF407-AS1, RABL3, PLEKHJ1, FNBP4, PSPH, KATNAL1, NUCB2, EIF3CL,
FIP1L1, DGCR6L, S81578, LSAMP, UGT2B4, MT-ND2, CYREN, BAP1, SNRPF, NOLC1, CYRIB, ACOT7, CLMN, NUFIP2, FAAP24, DHRSX, SSRP1, 217622_AT, NEK2, STOML2, GLT8D1, KIFBP, CHMP2B, TCF25, CKLF,
SVBP, FAM229B, UBA5, AK021431, SEPTIN9, KLHDC4, PRR4, ABCB4, IP6K1, DLEU2L, C2CD4B, L3MBTL2, DCAF13, RNF126P1, USP15, HSPE1, CTDSP1, ATPSCKMT, CYP2D6, WDR3, PSD3, PSMC1, SCMH1, TBC1D20, ITIH5,
HPCAL1, DGCR8, CDC34, ADO, HEXD, EIF2S1, ENTPD6, CCNB1, LRRC39, CRTC3, ADAM1A, DTWD1, TCF20, CCT6B, ZCWPW1, BTBD9, TRMT11, PGAM5, SLC25A35, ZNF711, NT5M, BF843343, C1orf174, SELENOH, ENTPD7,
AK025218, H02614, AA861608, LOC284801, CA5A, RNF157, NINJ2, CTDSPL2, LOC100506995, PTPRK, AKR1C2, AI810266, ENO1-AS1, ZNF165, AW074143, MLX, ABLIM2, TFB2M, 244241_X_AT, ZNF236, DERL2, SLC22A25, CHST12, TMPO, AK022801,
LOC115110, BCAP31, GPSM2, UCHL1, ALG10, RIF1, ITGB3, HMBS, TIMM21, ARMC7, ALKBH7, MCTS1, MYO19, PRKG1, MPV17L, MTREX, MFSD8, NOL10, MBD5, YME1L1, AW993582, PPIL1, EXOC3L4, BAD, OR2H4P,
OR5E1P, BC007784, PURB, AJ011601, AI798769, PHGDH, PWWP2B, AA863112, SAR1A, GCNA, TENT4A, FARSA, NIFK, TTC28-AS1, ZBED3-AS1, AI025829, AFG2A, RBM14, GINS1, AA777349, BIRC6, BIVM, WDR74, ZGPAT, BMP10,
PPHLN1, RFESD, SLC35G2, TUBA1C, MMAA, STX2, AI380514, BF679700, MSRB1, ZNF497, 241658_AT, TF, SENP5, ACP6, AARSD1, NF2, NRF1, TXNL4B, IGFBP4, PSTK, BUD13, LOC100190986, ZNF92, BG536728, ZNHIT6,
RBBP7, EXOSC8, STK11, NGEF, NSMCE2, ORC6, HAUS1, DHPS, CDKN1B, KAT2A, CBX2, CEP131, AI076192, HLCS, MLST8, TUFM, MRPL55, PRORP, EIF4G1, RCOR3, HS3ST3A1, SMIM15, AI338705, TACO1, FAM76B,
AU146585, CEP89, 235716_AT, TCF7, C1orf159, MRPL22, LOC100288798, HECTD4, DDX19A, CBX1, CLINT1, SEMA6B, RNASE4, NIPSNAP2, LINC01619, METAP2, 217586_X_AT, DHX33, TMEM187, ZCCHC8, KRI1, AI972511, AK022213, GRAMD4, DENR,
RTL10, TRDMT1, PKP4, BC017932, SMCR8, DHRS4-AS1, GGNBP2, ARRDC1, HNRNPH3, SLC25A29, COL26A1, USP51, NHLRC3, 237410_X_AT, NOVA1, PTDSS2, CACNA1E, AA470761, PLA2G12A, HNF1A, POLR1A, DOLPP1, ARL3, SNX18, AA489041,
ACAT2, USP19, NIN, MRPS23, ISOC2, VAPB, TPTE, TIRAP, EIF3B, AA854756, SMIM2-AS1, CSNK2A1, HDLBP, PODXL2, RLIM, GPBP1, PTEN, RGCC, PALMD, SMC1A, TNPO1, EEA1, CSDE1, LINC00304, IDE,
SLC38A10, ZNF500, BC035177, GEMIN8, AI347128, RPS14, XPO6, SRGAP2C, METTL25, KCNRG, SASH1, MDGA2, TBC1D8B, TAOK1, ABCC4, FAM222A, RPE, UBE2E3, ANP32A, ESF1, ZNF226, ARID3A, ACBD6, CHPF2, FAH,
NT5DC3, BLTP1, OTUD6B, L23849, LOC284926, AI797788, PLPP7, MICOS10, KLHDC10, TRAF2, METTL2A, POLR2J, TEDC1, SRSF5, PITHD1, AW293315, RAB10, C1QBP, AK021551, HNRNPA1, AI034192, ALB, PLXNA1, PISD, NOP14-AS1,
AV702197, TUBGCP3, C1orf21, NPFF, TBC1D31, FDXACB1, ITPRIPL2, 235985_AT, KIF4A, AA706753, SLC5A12, TTC9, TK2, AI820805, PRMT7, TAX1BP3, SARDH, CDC42EP1, SPATC1L, ROBO2, SEPTIN11, ACVR2B, MCM3, CYB5D1, ARHGAP9,
EVL, ZSWIM3, CUL4B, ABCB8, MAML3, ASB6, ZNF44, H1-2, PPRC1, RALGPS2, PCMT1, GMDS, SEMG1, MDM4, 221043_AT, LRRC2, TET1, MRPL3, FARSB, PRDM1, RFX4, NOP58, DAPP1, SMC5, BQ446762,
BE535717, TBC1D22A, MSL2, 238863_X_AT, RFX1, APPL1, ICA1L, BAZ1B, PDE1C, IGF2BP2, SRPRB, 239091_AT, DNAJC17, NDUFA6, CENPW, CDK19, KIZ, ZNHIT1, AA648486, APOC4, EIF2S2, RBM26, HNRNPA1P27, HNRNPH1, PWP2,
HPS1, BE856028, ARHGEF10, ANKRD13D, DCAF7, DDC, PRKRIP1, SPICE1, VPS45, OIP5-AS1, DNAJC7, PRR11, VPS13A, GATAD1, RGP1, GAK, EOLA1, MIMS1, KIAA1549, HP, ADH4, NSA2, LOC100506083, AI088104, CARS2,
SCAMP1, LOC642533, ECT2, MTERF3, FCF1, HYLS1, AI926924, CPB1, CDC42, LYAR, 229434_AT, ENOPH1, SP140L, NUDT2, SRRD, GP1BB, H4C15, MRPS34, SLC25A13, MICALL2, SURF6, GPR39, UBN2, CHRNA5, ELAC1,
SLC16A10, TBL2, PIGL, SDF2L1, PPP3R1, ZNF713, PDCD11, AW205685, CINP, ARHGEF10L, TCAIM, E2F8, ZNF777, AI457965, GNAS, PDS5B, NEFL, LOC728026, BCAT2, FLJ25694, KALRN, LOC399900, H2BC5, NOL7, ZNF197,
AGPAT5, LOC595101, AW293316, CCND1, PPP1R36, LUC7L3, UXT, INO80B, AUH, NET1, BF246603, RAD51D, HAPSTR1, EPB41L4A-AS1, H1-1, GSTA4, DYM, CWF19L1, NOL12, NDUFA3, CDK3, LINC01000, AF339820, AK024805, ACTR3C,
UCKL1, AW970944, PRDM16-DT, FKBP11, MTR, DCAF11, PLIN5, PALS2, PRKAR2B, EMC8, LINC00963, SLC25A10, 242749_AT, WDR43, DHX15, MORC2-AS1, TCEA2, MED27, ANKRD16, ASH1L, AL691530, MRPL36, STX16, DLEU1, 216715_AT,
DRG2, DNAJC3, AI807627, CEP63, RBM8A, ABHD16A, RNFT2, SAAL1, SACK1H, ZBTB45, COX20, PPA1, KIF23, HNF4A, RP9, CCDC88C, CHCHD3, AI345995, UTP4, CNOT6, NFAT5, BF001177, AK021812, DFFB, SIAH2,
ORAI2, 227770_AT, N63005, CENPBD1P, ZNF547, STMN1, NFS1, ASNS, 244732_AT, SLC25A32, MYO1F, PHF14, PSMD11, RDH14, FNDC3B, WHAMMP2, RTEL1, CENPA, AK022031, SLITRK2, ANKRD44, ADISSP, SREK1IP1, TTN, KIF20A,
AI123939, DDX11, LSM6, CEP164, METTL6, KIF11, NBN, PHF19, AP3D1, KIF18A, ELP4, TIMM10, CAPN15, KLHL9, TCEA3, ANKMY2, SERP2, 236524_AT, AI692920, BRD7, HPR, RRP12, BC042832, P2RY2, RABL6,
ADK, SLC5A6, ORF1, CHKB, AK022308, GAR1, BUB1, NR2F1-AS1, BIRC5, BG025063, CASTOR1, AA922154, TRBV7-3, AV694053, PPP1R10, SSB, FADS1, HOOK3, TNRC6A, AF113010, NUDT16, FERRY3, LTN1, TMEM106B, ZYG11A,
NSD1, PPM1F, GTF2IRD2, 236375_AT, FIRRM, THAP11, TTK, DRC8, RRS1, KLHL8, LCORL, ORC1, H4C2, AIMP2, PRKCA, AKT1S1, RAD50, TRIO, SETMAR, AI343931, PIMREG, CDC27, AI123399, TRMT61B, FBXO7,
MAN1B1, POLD1, DNAAF5, PFDN2, ECHDC1, TMEM43, LOC729970, TOR3A, AL038450, POLR2L, ZNF668, LOC727751, GNA11, CIT, CHD2, ERGIC2, LOC100509359, AA605145, ZCCHC2, HSD17B7, INCENP, MLEC, ZSCAN5A, PAXIP1, UBXN4,
GPR107, AI378685, LOC339298, MUC15, GTSE1, PARD6G, AW204095, TPRG1L, LCLAT1, IMMT, ORC5, ZNF232, OLFM3, MOCOS, AADAT, ZNF839, HSP90B1, NUP54, MRPL40, ST3GAL2, AURKA, H2AX, LOC100510093, RPH3AL, EPHX4,
SLC12A2-DT, ID4, HMGA2, ADAMTSL4, C6orf52, PRR15, TERF2, AI768374, USP47, APRT, GSK3B, BRINP3, NSUN2, CPAP, STOML1, GUK1, MCM6, DYNC2I2, FOXK1, R24061, ELMO3, FAM120C, CARD8, NEU4, MMAB,
POGK, KNSTRN, GATM, IMP4, LRFN5, SET, AI672356, LOC285500, SREK1, AW183693, ZNF558, S100PBP, CNOT12, POLA2, AI743452, T23546, H1-4, HERC2, ATF1, DERL1, KAT6A, TMEM18, RGS4, XYLB, PPP1R14B,
THNSL1, EPPIN, XDH, CREB1, POLN, PCBD2, CHPT1, TUBA1B, TMEM117, 242506_AT, SMYD3

Set: ribavirin homo sapiens gpl570 gds4391 chdir
Study: GDS4391
